Organism: Homo sapiens
Source: Enrichr library LINCS L1000 Chem Pert
Set type: genes differentially expressed after treatment with a drug or compound
Resource: https://clue.io/

Up-regulated or higher (76):
- HUS1 (HUS1 checkpoint clamp component)
- JPT2 (Jupiter microtubule associated homolog 2)
- ARHGAP28 (Rho GTPase activating protein 28)
- MFF (mitochondrial fission factor)
- STAT5B (signal transducer and activator of transcription 5B)
- CNIH1 (cornichon family member 1)
- AQP1 (aquaporin 1 (Colton blood group))
- ZNF148 (zinc finger protein 148)
- FGFR2 (fibroblast growth factor receptor 2)
- MYL9 (myosin light chain 9)
- RAD50 (RAD50 double strand break repair protein)
- H2BC4 (H2B clustered histone 4)
- HTR3A (5-hydroxytryptamine receptor 3A)
- GRK3 (G protein-coupled receptor kinase 3)
- CES3 (carboxylesterase 3)
- PSEN1 (presenilin 1)
- RNH1 (ribonuclease/angiogenin inhibitor 1)
- CEP104 (centrosomal protein 104)
- HEMK1 (HemK methyltransferase 1, mitochondrial release factors N(5)-glutamine)
- DTNA (dystrobrevin alpha)
- ORC1 (origin recognition complex subunit 1)
- KHDRBS3 (KH RNA binding domain containing, signal transduction associated 3)
- GINS2 (GINS complex subunit 2)
- TIMM17B (translocase of inner mitochondrial membrane 17B)
- GABRG2 (gamma-aminobutyric acid type A receptor subunit gamma2)
- ARHGDIB (Rho GDP dissociation inhibitor beta)
- EIF2B3 (eukaryotic translation initiation factor 2B subunit gamma)
- HNRNPH2 (heterogeneous nuclear ribonucleoprotein H2)
- DUSP3 (dual specificity phosphatase 3)
- CHIC2 (cysteine rich hydrophobic domain 2)
- PAK1 (p21 (RAC1) activated kinase 1)
- LCK (LCK proto-oncogene, Src family tyrosine kinase)
- NUDT21 (nudix hydrolase 21)
- HMBS (hydroxymethylbilane synthase)
- OXCT1 (3-oxoacid CoA-transferase 1)
- CDK17 (cyclin dependent kinase 17)
- KCNK15 (potassium two pore domain channel subfamily K member 15)
- ASB1 (ankyrin repeat and SOCS box containing 1)
- KAT7 (lysine acetyltransferase 7)
- ARID4B (AT-rich interaction domain 4B)
- CENPN (centromere protein N)
- TAF1A (TATA-box binding protein associated factor, RNA polymerase I subunit A)
- HTR2C (5-hydroxytryptamine receptor 2C)
- CDC16 (cell division cycle 16)
- CD58 (CD58 molecule)
- BAD (BCL2 associated agonist of cell death)
- CD84 (CD84 molecule)
- ADRA1A (adrenoceptor alpha 1A)
- CLN8 (CLN8 transmembrane ER and ERGIC protein)
- BCL7C (BAF chromatin remodeling complex subunit BCL7C)
- DEGS1 (delta 4-desaturase, sphingolipid 1)
- TCF20 (transcription factor 20)
- GTF2E2 (general transcription factor IIE subunit 2)
- ELF5 (E74 like ETS transcription factor 5)
- FBXO9 (F-box protein 9)
- KIF20A (kinesin family member 20A)
- ITCH (itchy E3 ubiquitin protein ligase)
- AKT1 (AKT serine/threonine kinase 1)
- EI24 (EI24 autophagy associated transmembrane protein)
- ACTB (actin beta)
- ANKRD27 (ankyrin repeat domain 27)
- DSN1 (DSN1 component of MIS12 kinetochore complex)
- PNKP (polynucleotide kinase 3'-phosphatase)
- IL16 (interleukin 16)
- BAG4 (BAG cochaperone 4)
- LSR (lipolysis stimulated lipoprotein receptor)
- SPEN (spen family transcriptional repressor)
- GYS1 (glycogen synthase 1)
- TBC1D1 (TBC1 domain family member 1)
- DIPK2B (divergent protein kinase domain 2B)
- C2CD2 (C2 calcium dependent domain containing 2)
- BTN3A1 (butyrophilin subfamily 3 member A1)
- GPATCH3 (G-patch domain containing 3)
- EGFR (epidermal growth factor receptor)
- DYSF (dysferlin)
- BOP1 (BOP1 ribosomal biogenesis factor)

Down-regulated or lower (78):
ADCY2 IDUA IFT122 DSC2 CRY2 RAB21 FLJ42627 PRLH CORO1A TIPARP GADD45B CPNE6 ASAP3 DLGAP4 ACO2 ZNF79 APOC4 NOL7 JMJD7 CD33 BHLHE40 HSD17B11 APOD ALOX5AP CSPG4
IL22RA1 ID4 BATF PATJ MMP1 ZNHIT3 ELP4 WASHC4 CBFA2T2 TOP2A CRTC3 ASRGL1 NUP133 HSPA1L CSHL1 EIF3M INO80B PDGFRA CYP2W1 NAV2 CDHR1 EML3 FOXO4 GHR ZNF787
ALDH8A1 NTRK2 MVB12B ZNF783 SNCA ABR MAPK13 CALM1 RSU1 EP400 LINC00574 ZNHIT6 PRPH PTN FRS2 RBM15B PAK4 CBLL1 ACSF2 ADH5 DSG2 FGFR3 ZNHIT2 ASGR2 RRP8
RAB11B ADRB3 CSNK2A1

Gene set: CPC018 ASC 24H-cycloheximide-10.0
